GSE168676_2_v_3_dach1_mouse
Mus musculus (genes given as human orthologs), Harmonizome dataset RummaGEO Gene Perturbation Signatures

ctrl strain background c57bl/6 /variation control (baseline) glomeruli vs ko stz strain background c57bl/6 /variation podocyte specific dach1 injection glomeruli + (RummaGEO, )

Study: GSE168676
Link: https://rummageo.com/term-search?q=GSE168676
Set type: gene perturbation
Association: gene-gene perturbation associations by differential expression of genes across RNA-seq samples from NCBI GEO
Measurement: gene expression by RNA-seq

Increased expression (627):
DAGLB SUMF1 ZNF641 TXLNB CNBD2 SCAMP2 MTDH FSCN2 GABRA4 CACNA2D4 SLC9A9 KCNIP4 ITGAV ARHGAP20 VIM PIK3CB CREB3 SAMHD1 DSE TMED5 CYP26A1 SNX1 ACSL5 ADCY5 LRTM2
COL26A1 PLCXD1 PLAA FAM234A MARK1 TGM2 LRRC4 SMPDL3B H2AC4 NAGLU ELMO1 CEP20 LRRC49 SALL1 ROBO2 DNASE1L1 HID1 PTGDS MRPL33 TRIM68 FABP5 GRIN2D PSMA6 NDUFAF1 ZWILCH
PARM1 CDK6 GAA ERLIN1 CAB39L FREM3 ACSL4 SGPL1 RIC3 RAVER2 EDA2R EXPH5 TMEM184C SPIRE2 CALCA PSMC6 GRAMD1B DNAJC1 ADAM9 LRGUK NHLRC3 STAU2 GNG5 SLC26A1 LRP10
DPPA2 TMEM178B ACP2 EDA CUL2 RETREG1 BIVM ACOT9 TNXB SKAP2 LSP1 OLFML1 EFEMP1 DNAI3 RASGRP1 WLS SLC40A1 PDLIM1 ABCA2 TMEM54 PSMA5 TMEM64 CRYAA PHKA2 GOLM1
APBA1 CLIC3 LAMP2 NES RRAGD PITPNM3 CERCAM TEDC1 CXADR C5orf15 LRBA NIBAN1 SLC8B1 SGIP1 SPINT2 FIGNL1 NEFL CYP4F22 METTL21A QPCTL SMIM1 VMP1 PDE3B INKA2 LEPROT
NTPCR C9orf72 TMOD3 CPEB1 ERI2 TPRA1 SMIM3 SLC20A2 GPRIN3 EPB41L5 PIWIL2 HEXA FUCA1 SDSL COQ6 PLCD4 IL20RA TMED10 TMX4 SIRPA TRPM5 TSPAN2 CTR9 PSMA1 NPNT
TXNDC16 TBC1D9 RSPO1 MBOAT2 SLC2A12 CIB2 LGR4 ENAH TECRL SLC30A10 EBPL PLXDC2 DDO NDC1 TMEM38B PRPH ZFP36L2 FREM1 LAMP1 CLPTM1L RNF130 PARP12 SLC41A3 SLC35F5 ZMAT3
CAND2 ITGA11 ARMCX6 TOP6BL ALDH1B1 ALDH18A1 SIGMAR1 MYCL TSPAN13 NUDT12 ANAPC4 POLR3G PLXNB1 DIS3 SLC8A3 IFI30 RASGRF2 CCDC68 RASSF2 TMSB4X PPP1R3C TPP1 FNDC8 RHPN2 UFSP2
GGH FCRL2 B3GAT1 CDNF FN1 ASTN2 C1RL PRKCSH MYBPC1 IGSF10 RPS6KC1 PNO1 PCSK5 SYNPO2 SLC48A1 NOL3 GRN NXPH3 CLGN COLGALT2 RNF13 EYA4 CSTB MAGEE2 IMMP2L
PTPRN R3HDM4 CD302 IKBIP GPR39 BLK THG1L AREG IQGAP1 CENPK KCNH3 NIPA2 GUSB PRIM1 LGALS1 KLHL30 MFSD6 DTNA P3H4 HPGDS NBL1 TSEN15 ARHGAP33 ANXA6 PCLO
COPS5 RNASE4 TMEM47 MFSD8 SIL1 PDCD10 CCBE1 XKR4 RTN3 EEF2K TARS3 KCNK15 GREM1 TMEM9 FGF16 CTSD ATP6V0E2 DPAGT1 CYP46A1 STEAP2 RECK TMEM220 ADAMTS3 CTXN3 TIPARP
KIF1B SNX14 PAMR1 OPTN KIF9 ARAF CCDC159 FLOT1 TMEM129 OIP5 ASPH MCOLN2 VAMP5 EIF2S1 PIGP LAPTM4B MRPL17 MYO1E PTBP3 PHLDB2 CLCN2 SLC38A4 GABRB1 UNC50 NUDT16
IL36G ADM AK6 HNMT TSPYL5 LPGAT1 PHLDA3 CCDC122 MYADM PGPEP1 LBH CAMK2A SHC4 LANCL1 TPST1 IL34 PRM1 ADAMTS2 WFIKKN2 FBXL2 MAOA RTN4 DCLRE1B VARS1 PLD3
COL4A6 EMP3 CYP26C1 GM2A SERPINB2 H3C13 GPX7 PIGF SC5D TMEM179B NUP58 FUCA2 INF2 FGF14 P2RX4 ABCG1 SLC37A2 TSHB PPT1 PIGS HACD1 ADAMTS4 ONECUT2 TMED3 CRIM1
TXNDC12 APMAP PLA2G15 LRP11 CYP4V2 ARL2 GOLT1B MFSD11 HFE SEC16B MYOF ORMDL3 PRELID2 MEAK7 SH3D19 ADAMTSL1 EMC7 NEK2 CAVIN1 OMP MND1 CPZ RCBTB2 SSR3 SLC27A3
LMBRD1 KCND3 TMEM158 NIPA1 GPC3 CUL4A IQCF5 SMIM30 MYH7B ENTPD7 EMC2 PCSK6 DPPA4 MRGPRF PAXX GPX8 CENPI MME RAB32 TMEM202 TMEM62 C18orf54 PCYOX1 CKS2 PRCP
RSL1D1 CD99L2 CD82 MAEL GLT8D1 ANGPTL7 GULP1 PIGN BCAP29 REEP2 AEN MTHFD2 FBXL4 CALHM5 CFAP69 NAP1L3 LGR6 ERGIC2 NACC2 FNDC5 FBXO15 PLBD2 CPQ ANGPTL2 CDS2
NCKAP5 PLCH1 S100A11 GNPTG VWA8 CCN3 SYT3 FRZB ZNF365 IGF2R NT5DC3 XRCC5 EIF5A2 CRISPLD1 MYCBPAP CD55 ABHD12 SUV39H2 UBAP2 UCHL3 TEP1 PPP1R14A FAM167A NCKAP1 FUZ
PRNP PSMD14 FBXO33 NDN ANKS1B TRIT1 C1QL1 SAPCD1 IGFBP7 NT5C3A ZNRF3 MMP27 C6orf120 WIF1 CDKL2 NKX3-1 MAGED2 FTL AXL ZC2HC1C PSME2 FAM114A1 GLA LOXL3 KCNN1
DDR1 CITED2 UXS1 PTPRS P2RY6 GALNT1 ALG5 SLC7A4 LAMC1 CDT1 LRRIQ3 RDH10 ARSG MAN2B2 FMN1 GLUD1 EXT2 SOST RHBDD3 GALNT16 MAD2L2 H1-6 TWSG1 GRAMD1C ANXA1
AIMP1 ITGBL1 SLC35B4 ABHD2 C1GALT1 SELE LOC107985101 FRMPD1 SORCS1 STEAP1 CHPF2 HTATIP2 DOCK11 IL18 PHACTR1 VOPP1 TCF21 GZMK ERO1A ABRACL TNFAIP3 UAP1L1 ENDOD1 WNT5B NRBP2
ENPP5 ACE2 TSSC4 SNRPN ERLEC1 NTF4 OSTM1 UCN IL13RA1 AP1S3 WASHC5 MRC2 AOPEP CYB5R2 TMEM59 MCM2 GPLD1 ADGRG6 TCAF2 EMP2 NICOL1 SAR1B COLEC12 MIGA1 DAG1
MPPE1 LPCAT4 RNFT2 SEMA3B LIPT2-AS1 TCTA GDF6 CCL17 MMP10 CYP27A1 CREG1 SYT11 OAF MCM5 VRK2 AP1S2 AIM2 PALMD ALOX12B METTL8 S100A4 RRM1 LXN PMAIP1 ZBTB8B
SDC2 PTGFR OS9 RNH1 TMEM167A PPFIBP2 FBXO2 TRIP13 UST INTS6L TEKT5 CETN3 MCOLN3 EXOC1 HOOK1 AFF3 LCLAT1 FAM171A2 PIGK GRM1 PRIM2 SVEP1 LRRIQ1 PRR15 CUL4B
RELB PBXIP1 HSPA4 RNFT1 FOXE1 ATP9B CTSB EPPK1 ANK1 SLC39A13 PALS1 MVP GNS CCNG1 SYNC SYTL4 RAB3GAP1 MXRA8 TYMS LNPEP PSMC1 TMEM128 EMC3 VPS50 SHROOM3
OGN FBXO44
